# CPC014 PC3 24H-sl-231-10.0

Organism: Homo sapiens
Source: Enrichr library LINCS L1000 Chem Pert
Set type: genes differentially expressed after treatment with a drug or compound
Resource: https://clue.io/

Up-regulated or higher (31):
- APOBEC3A (apolipoprotein B mRNA editing enzyme catalytic subunit 3A)
- ARHGAP26 (Rho GTPase activating protein 26)
- CASKIN2 (CASK interacting protein 2)
- CCND2 (cyclin D2)
- CEP104 (centrosomal protein 104)
- CYP1A2 (cytochrome P450 family 1 subfamily A member 2)
- DBI (diazepam binding inhibitor, acyl-CoA binding protein)
- DNAH6 (dynein axonemal heavy chain 6)
- GBE1 (1,4-alpha-glucan branching enzyme 1)
- IGF2BP2 (insulin like growth factor 2 mRNA binding protein 2)
- KDM4A (lysine demethylase 4A)
- MAPKAPK2 (MAPK activated protein kinase 2)
- MMP11 (matrix metallopeptidase 11)
- MTMR2 (myotubularin related protein 2)
- NOS3 (nitric oxide synthase 3)
- NPHP4 (nephrocystin 4)
- NUS1P3 (NUS1 pseudogene 3)
- PATJ (PATJ crumbs cell polarity complex component)
- PLCE1 (phospholipase C epsilon 1)
- PPP2R3C (protein phosphatase 2 regulatory subunit B''gamma)
- PSEN2 (presenilin 2)
- RECK (reversion inducing cysteine rich protein with kazal motifs)
- RPAIN (RPA interacting protein)
- SASH3 (SAM and SH3 domain containing 3)
- TAPBPL (TAP binding protein like)
- UBR5 (ubiquitin protein ligase E3 component n-recognin 5)
- WFDC8 (WAP four-disulfide core domain 8)
- WNT7A (Wnt family member 7A)
- WSB1 (WD repeat and SOCS box containing 1)
- WSB2 (WD repeat and SOCS box containing 2)
- YRDC (yrdC N6-threonylcarbamoyltransferase domain containing)

Down-regulated or lower (30):
- CEP135 (centrosomal protein 135)
- MAPKAPK5 (MAPK activated protein kinase 5)
- CIRBP (cold inducible RNA binding protein)
- YJU2 (YJU2 splicing factor homolog)
- GMIP (GEM interacting protein)
- GFI1B (growth factor independent 1B transcriptional repressor)
- DSG2 (desmoglein 2)
- ZNF586 (zinc finger protein 586)
- CD86 (CD86 molecule)
- ARMC9 (armadillo repeat containing 9)
- SZRD1 (SUZ RNA binding domain containing 1)
- SH3BP5 (SH3 domain binding protein 5)
- S100A13 (S100 calcium binding protein A13)
- SLC37A4 (solute carrier family 37 member 4)
- KIFBP (kinesin family binding protein)
- KLHL21 (kelch like family member 21)
- ARID3B (AT-rich interaction domain 3B)
- TRIM2 (tripartite motif containing 2)
- EED (embryonic ectoderm development)
- DNASE1L1 (deoxyribonuclease 1 like 1)
- NRG1 (neuregulin 1)
- STAT5B (signal transducer and activator of transcription 5B)
- FAM215A (family with sequence similarity 215 member A)
- ASAP3 (ArfGAP with SH3 domain, ankyrin repeat and PH domain 3)
- IGHM (immunoglobulin heavy constant mu)
- TCERG1 (transcription elongation regulator 1)
- CROCC (ciliary rootlet coiled-coil, rootletin)
- AP1M2 (adaptor related protein complex 1 subunit mu 2)
- TSPAN6 (tetraspanin 6)
- GTPBP4 (GTP binding protein 4)
